Organism: Homo sapiens
Source: Enrichr library L1000 Kinase and GPCR Perturbations
Set type: genes differentially expressed after knockdown, knockout, mutation or overexpression of the named gene
Resource: https://clue.io/

Up-regulated or higher (300):
GSTK1, MTO1, OAS2, ZNF263, FEM1B, NPY6RP, ACR, KEAP1, KAZN, TNNI3K, CEP164, LUC7L, CSHL1, HIF3A, RPL12, PEX16, FNDC11, ZNRF4, TBC1D17, PHF3, ACTR6, GPATCH1, ZNF79, RPL29, TSKS,
SPATA2, HSPA1L, EDA2R, SPANXC, H2AC15, USP36, AZGP1P1, PRDM12, LINC00588, OTOF, PRKN, MPHOSPH10, VPS11, MAGEB3, RNF17, ROS1, RSRC2, PLAAT2, PLSCR2, IGH, LCAT, DRD3, SSX3, SMG6, COX4I1,
ODF1, VGLL1, TSC2, CST8, CIRSR, OR10C1, ACBD4, DMPK, MZF1, IL5RA, DLGAP1, ANKRD7, TPT1, TEX11, CRTC1, SYMPK, FKRP, ELL, FRS3, LMX1B, STK3, IRF2BP1, AGRP, TACR1, RUNX2,
MORC1, DTNB, GRM5, GJD2, NME1, OR7E156P, BRAP, AMELY, ASMTL-AS1, SCNN1G, FGFR3, TNXB, GABRG3, ICE1, RNF40, CROCC, LY6G6E, RBM22, ADCY10, ZBTB32, KDM4D, ACRV1, GDNF, TNR, HMGXB3,
SNRNP200, GSG1, RPS8, RBMXL2, TEF, RPS3A, HTR5A, KMT2A, SOX13, PRM1, SUPT5H, CCDC57, MYEF2, ATP6V1D, TSSK2, SYNJ1, ERP29, EDRF1, LAP3, SLC6A20, TMEM40, OTUD4, FLJ13224, GTPBP1, DDX49,
ANKS1B, OR2J2, NKX2-8, PHKG1, ADAM2, RAB40A, OR12D2, MUSK, OGFOD2, GFOD3P, CEACAM4, UBA52, PDPK1, CATSPERG, PLEKHH3, CLEC1A, IL36A, DDX60, ZZEF1, SMG7, MTHFR, IRGC, SMG7-AS1, BZW2, CYLC2,
CSH1, INSL6, GH2, BRD8, RPL35, CCNK, CDC42EP3, SLC4A5, NFATC4, PRKACG, CASP10, INTS6, CNR1, RS1, DENND1C, PIWIL2, CUL9, HSP90AA1, SCN8A, PEX5, RBM19, GNRH1, SP100, GUCY2F, SCN5A,
MROH7, PIDD1, URB1, LHX5, DCHS2, OBP2A, NAA60, CREBBP, NACA, ZBP1, HNRNPA2B1, WNT6, OR2H2, REV1, ADAMTS8, AP5Z1, CHRND, RASGRF1, ZNF132, PHLDA3, LOC399491, BANF1, CSH2, CACTIN, DCAF1,
TAP2, ERAP1, TNP2, MLL4, GPR135, IFIH1, N4BP2L2-IT2, RHCG, USP2, CDKN2A-AS1, PSMC5, GH1, PPFIBP2, GNL2, KIAA1661, TTLL1, ACTL7A, ZNF224, MAP3K9, INTS15, SRRM1, TAS2R4, SART1, SUGP1, SCNN1D,
WDR46, ODAD2, CRYBG2, ADAM3A, TEX28, EEA1, ACTB, KLHL20, KISS1, CNNM2, RNF8, PIK3R4, C2orf42, GUCY1B2, CYLC1, CAPN10, CDX4, HUWE1, ZNF408, NRG2, ACKR2, SLC4A10, DLEC1, CLTCL1, LINC01558,
PRPS1L1, GK2, SNAPC4, ATF7, OCA2, POMC, FNDC8, KIF17, YTHDC1, BTN2A3P, RPL7, ECEL1, LOC145678, TEX14, EFR3B, TNNT2, RARB, FLT3LG, AHCTF1, SLC36A1, OVOL1, DOCK5, ZIC4, RPS6KB1, KRT8P12,
PKM, GRIN2A, LOC100131510, SLIT3, DUOX1, NACA4P, ZNF324B, EIF3D, RIMS2, CACNA1B, AFF4, CLK3, MCF2, ASIC3, IFNA6, GCDH, DENND2A, ACSBG2, PARP3, UCN, POU6F2, ARHGEF4, FGF18, PPP4R2, AVPR2

Down-regulated or lower (300):
USP22, ETV3, NRL, CHRM2, DGCR5, SLC15A1, H2BC13, SLC30A5, SLC5A2, PRORP, AP4M1, KCNA10, SLCO1A2, RFX3, S100A5, FLJ11710, RGS19, OPRL1, TXNRD2, FAM66D, INSL5, ASIC1, OR1F1, LCOR, CERNA1,
COX5B, PAQR5, NYX, ALG12, CNOT9, KNL1, GNB1, SCAND2P, AP2M1, CABP5, PUS7L, GGTLC2, ZNF41, SH3BGRL3, OPRM1, WNT8B, ATXN8OS, FOXN3-AS2, IQSEC2, CENPO, DRG2, CAPZA1, YIPF6, SSX7, PPFIA3,
GNGT1, LCMT2, TCF12, TBCCD1, MAPK1IP1L, USH2A, PCDHGB5, MTNAP1, TGFB1, SUN2, DIO3, HCG9, RNF185, CMKLR1, UNC93A, BCL2, EMC1, OR7A17, POLR2J4, OR11A1, ULBP1, CELA3B, LOC100128640, CEP41, TTC39A,
KCNJ5, TAS2R7, LMAN1, OR2S2, BCS1L, OR10J1, PHC3, ACSBG1, LRRC37BP1, CAMK1D, UBE2D4, SLC39A9, GJA8, HOXC5, PARL, MAP6D1, LRRC75B, COX16, VENTX, C3orf36, TIAM2, BAIAP2L2, IGSF6, TCF3, CHAT,
MTHFS, PPARA, SLC6A6, CRCP, EDA, OR12D3, OR7A10, HNRNPA1, RBBP4, ERN2, RCE1, AKIRIN2-AS1, PDCL, LAMA4, TBX4, SPIN2A, ZSWIM1, ATG16L1, KRT83, GPATCH4, CYP2R1, IFNA16, APOL5, GPR107, FAM153A,
INTS5, PDIA2, SNTB2, TPT1P8, IFT46, NPHP1, LOC100287483, TRMO, IAPP, RPS25, PRO2012, AIPL1, BLTP3B, F2RL2, FASLG, ASIC2, HPS6, ONECUT1, KRT35, MRPS7, P2RX2, MGAT2, SFXN1, TNFSF11, HPCAL4,
TFIP11, DGKE, SGPL1, DYM, DKFZP434C153, IFNA2, TAS2R9, WDTC1, SLC19A4P, F2RL3, CRYGB, SLC9A7, SLC16A10, C13ORF41, SUMO2, SPDEF, NOX3, SCLY, TAL1, CCDC71, KRT18, HTR1F, ARVCF, EXOSC1, LIMD1,
TAAR5, IFNA4, SIGLEC8, DNAJC22, TLR8, SLC34A1, USP12, MOBP, SSNA1, OR3A3, PAFAH1B2, SLC24A1, PRKAA2, PIK3R2, COA1, VEZT, OSGIN2, GPATCH2L, SMIM2, ALDOAP2, OR1F2P, CD5, ABI2, KLHL23, GSTCD,
NUP188, DDX28, ADAMTS6, TMCO1, COPS6, RAD51D, BCO1, CDH9, TUBA8, HOXB8, DPF1, CATR1, KRTAP1-3, FCGR1A, RAN, DIAPH2-AS1, RTEL1, OR7C2, OPN1SW, MTFR1, PTPRJ, GARNL3, TRNAU1AP, BRD7P3, KYAT1,
FAM186A, NDUFAF5, USP49, DCLK2, ATP5PD, SLC2A4, PTPRN, NPAP1, MRPL20, PGRMC1, POLG, RRH, ZC3H7B, ZBTB6, RPA4, POU3F1, MAML3, LIM2, KIAA0509, GAN, GFM1, SPAM1, SMAD9, LPCAT3, ZNF639,
BBS7, PPP1R3A, CNKSR2, PCLAF, TAS2R13, EPM2A, LHCGR, RHEB, JAK3, TNFSF12, SLC4A7, IFNA21, ZNF484, MLLT10, FRMD8, RPAIN, CZIB, TRMT9B, IFT56, DIAPH3, LOC730227, KCTD17, NR2E3, TTLL5, FAM224A,
KRTAP5-9, NF1, GABARAPL3, UBE2S, ITFG2, NTSR1, PIGO, PTMA, NUDT7, TFAP4, ZNF286A, TAS2R16, ATAD5, PCDH11Y, FAM204A, KMT2D, DCAF7, GLI2, FLJ20712, PPIA, SLC25A3, PRDM9, SLC25A30, IFNA7, NFATC1

Gene set: VRK1 knockdown 96h MCF7
